etiocholanolone-3742
Homo sapiens, Harmonizome dataset CMAP Signatures of Differentially Expressed Genes for Small Molecules

Set type: small molecule perturbation
Association: gene-small molecule associations by differential expression of gene following small molecule perturbation
Measurement: gene expression by microarray

Increased expression (98):
- TSPAN32 (tetraspanin 32)
- FANCA (FA complementation group A)
- FLJ22184
- DPF1 (double PHD fingers 1)
- TBC1D4 (TBC1 domain family member 4)
- PSG1 (pregnancy specific beta-1-glycoprotein 1)
- ZXDB (zinc finger X-linked duplicated B)
- BAIAP2 (BAR/IMD domain containing adaptor protein 2)
- TFCP2L1 (transcription factor CP2 like 1)
- NPRL2 (NPR2 like, GATOR1 complex subunit)
- ARMC9 (armadillo repeat containing 9)
- PBX2 (PBX homeobox 2)
- IL1RAPL1 (interleukin 1 receptor accessory protein like 1)
- BCL6 (BCL6 transcription repressor)
- ART1 (ADP-ribosyltransferase 1)
- ARNT (aryl hydrocarbon receptor nuclear translocator)
- PLXND1 (plexin D1)
- NRP1 (neuropilin 1)
- NFASC (neurofascin)
- NRP2 (neuropilin 2)
- PLXNB1 (plexin B1)
- TAOK2 (TAO kinase 2)
- CD52 (CD52 molecule)
- CEP250 (centrosomal protein 250)
- ZNF287 (zinc finger protein 287)
- PLK4 (polo like kinase 4)
- SMAD6 (SMAD family member 6)
- CT62 (cancer/testis associated 62)
- IFITM1 (interferon induced transmembrane protein 1)
- MIER2 (MIER family member 2)
- GABBR2 (gamma-aminobutyric acid type B receptor subunit 2)
- TSPOAP1 (TSPO associated protein 1)
- OSGIN1 (oxidative stress induced growth inhibitor 1)
- RXRB (retinoid X receptor beta)
- CHD9 (chromodomain helicase DNA binding protein 9)
- GNAQ (G protein subunit alpha q)
- SLC2A11 (solute carrier family 2 member 11)
- CEL (carboxyl ester lipase)
- RABEP1 (rabaptin, RAB GTPase binding effector protein 1)
- DNPH1 (2'-deoxynucleoside 5'-phosphate N-hydrolase 1)
- OR10H1 (olfactory receptor family 10 subfamily H member 1)
- ATP9B (ATPase phospholipid transporting 9B)
- RAB28 (RAB28, member RAS oncogene family)
- EFS (embryonal Fyn-associated substrate)
- FBXO31 (F-box protein 31)
- PRKAR1B (protein kinase cAMP-dependent type I regulatory subunit beta)
- CLBA1 (clathrin binding box of aftiphilin containing 1)
- PGAM2 (phosphoglycerate mutase 2)
- MEF2D (myocyte enhancer factor 2D)
- ITPKA (inositol-trisphosphate 3-kinase A)
- PCK1 (phosphoenolpyruvate carboxykinase 1)
- AAGAB (alpha and gamma adaptin binding protein)
- DCAF1 (DDB1 and CUL4 associated factor 1)
- TP53 (tumor protein p53)
- LTB4R (leukotriene B4 receptor)
- DDX51 (DEAD-box helicase 51)
- PTPN21 (protein tyrosine phosphatase non-receptor type 21)
- MMP3 (matrix metallopeptidase 3)
- PRB1 (proline rich protein BstNI subfamily 1)
- BMP1 (bone morphogenetic protein 1)
- MST1 (macrophage stimulating 1)
- TLK1 (tousled like kinase 1)
- GRIP2 (glutamate receptor interacting protein 2)
- CCDC177 (coiled-coil domain containing 177)
- NUP214 (nucleoporin 214)
- CDH6 (cadherin 6)
- HUWE1 (HECT, UBA and WWE domain containing E3 ubiquitin protein ligase 1)
- CCDC121 (coiled-coil domain containing 121)
- PCDHB3 (protocadherin beta 3)
- IFI6 (interferon alpha inducible protein 6)
- DOK1 (docking protein 1)
- MAPKAPK2 (MAPK activated protein kinase 2)
- PLIN2 (perilipin 2)
- GPR19 (G protein-coupled receptor 19)
- NOTCH4 (notch receptor 4)
- DACH1 (dachshund family transcription factor 1)
- MMP14 (matrix metallopeptidase 14)
- TM4SF5 (transmembrane 4 L six family member 5)
- DTNA (dystrobrevin alpha)
- DPY19L1P1 (DPY19L1 pseudogene 1)
- TMT1A (thiol methyltransferase 1A)
- CA5B (carbonic anhydrase 5B)
- PALMD (palmdelphin)
- BBC3 (BCL2 binding component 3)
- SLC12A4 (solute carrier family 12 member 4)
- COPZ2 (coat protein complex I subunit zeta 2)
- GLB1L2 (galactosidase beta 1 like 2)
- PPP2R3B (protein phosphatase 2 regulatory subunit B''beta)
- KLK13 (kallikrein related peptidase 13)
- ARC (activity regulated cytoskeleton associated protein)
- TRAF4 (TNF receptor associated factor 4)
- BRME1 (break repair meiotic recombinase recruitment factor 1)
- ANXA10 (annexin A10)
- MYL11 (myosin light chain 11)
- ABCB9 (ATP binding cassette subfamily B member 9)
- PKD1 (polycystin 1, transient receptor potential channel interacting)
- DAPK3 (death associated protein kinase 3)
- CROCCP3 (CROCC pseudogene 3)

Decreased expression (96):
- ABCG2 (ATP binding cassette subfamily G member 2 (JR blood group))
- ACSBG2 (acyl-CoA synthetase bubblegum family member 2)
- AFF4 (ALF transcription elongation factor 4)
- AHSG (alpha 2-HS glycoprotein)
- ANKRD2 (ankyrin repeat domain 2)
- APOBEC2 (apolipoprotein B mRNA editing enzyme catalytic subunit 2)
- ARHGAP22 (Rho GTPase activating protein 22)
- ARMCX4 (armadillo repeat containing X-linked 4)
- BDKRB1 (bradykinin receptor B1)
- BIRC7 (baculoviral IAP repeat containing 7)
- BRINP2 (BMP/retinoic acid inducible neural specific 2)
- C11orf21 (chromosome 11 open reading frame 21)
- C1orf105 (chromosome 1 open reading frame 105)
- CATSPERZ (catsper channel auxiliary subunit zeta)
- CD34 (CD34 molecule)
- CEP41 (centrosomal protein 41)
- CFAP45 (cilia and flagella associated protein 45)
- CFAP69 (cilia and flagella associated protein 69)
- CHRNA6 (cholinergic receptor nicotinic alpha 6 subunit)
- CHRNB2 (cholinergic receptor nicotinic beta 2 subunit)
- CLCA1 (chloride channel accessory 1)
- CLCN6 (Cl-/H+ antiporter 6)
- CLSTN3 (calsyntenin 3)
- CRY2 (cryptochrome circadian regulator 2)
- DDN (dendrin)
- DYM (dymeclin)
- ELAVL3 (ELAV like RNA binding protein 3)
- ELMO3 (engulfment and cell motility 3)
- ENTPD5 (ectonucleoside triphosphate diphosphohydrolase 5)
- EYA4 (EYA transcriptional coactivator and phosphatase 4)
- FBXO2 (F-box protein 2)
- FCER1G (Fc epsilon receptor Ig)
- FRMD1 (FERM domain containing 1)
- GABRB2 (gamma-aminobutyric acid type A receptor subunit beta2)
- GCNT1 (glucosaminyl (N-acetyl) transferase 1)
- GLS2 (glutaminase 2)
- H1-3 (H1.3 linker histone, cluster member)
- H2BC14 (H2B clustered histone 14)
- H2BC15 (H2B clustered histone 15)
- H4C5 (H4 clustered histone 5)
- HOXB2 (homeobox B2)
- HSPA1L (heat shock protein family A (Hsp70) member 1 like)
- ICAM4 (intercellular adhesion molecule 4 (Landsteiner-Wiener blood group))
- IDI2-AS1 (IDI2 antisense RNA 1)
- IFNA14 (interferon alpha 14)
- INE1 (inactivation escape 1)
- ITIH2 (inter-alpha-trypsin inhibitor heavy chain 2)
- KCTD17 (potassium channel tetramerization domain containing 17)
- KLHL29 (kelch like family member 29)
- LAX1 (lymphocyte transmembrane adaptor 1)
- LIME1 (Lck interacting transmembrane adaptor 1)
- LINC00312 (long independently transcribed non-coding RNA 312)
- LOC202181
- LOC257152
- LOC729164
- MADCAM1 (mucosal vascular addressin cell adhesion molecule 1)
- MARK1 (microtubule affinity regulating kinase 1)
- MELTF (melanotransferrin)
- MINDY1 (MINDY lysine 48 deubiquitinase 1)
- MLC1 (modulator of VRAC current 1)
- MMP2 (matrix metallopeptidase 2)
- MMP9 (matrix metallopeptidase 9)
- MYOZ3 (myozenin 3)
- NID2 (nidogen 2)
- NOL10 (nucleolar protein 10)
- NPFFR1 (neuropeptide FF receptor 1)
- PLA2G1B (phospholipase A2 group IB)
- PLD2 (phospholipase D2)
- PLEKHG6 (pleckstrin homology and RhoGEF domain containing G6)
- PRAMEF10 (PRAME family member 10)
- PRF1 (perforin 1)
- PRSS22 (serine protease 22)
- PXMP4 (peroxisomal membrane protein 4)
- RAB30 (RAB30, member RAS oncogene family)
- RNASEL (ribonuclease L)
- RNF126P1 (ring finger protein 126 pseudogene 1)
- SARS2 (seryl-tRNA synthetase 2, mitochondrial)
- SCD5 (stearoyl-CoA desaturase 5)
- SIX3 (SIX homeobox 3)
- SLC16A6 (solute carrier family 16 member 6)
- SMARCD3 (SWI/SNF related BAF chromatin remodeling complex subunit D3)
- ST6GALNAC5 (ST6 N-acetylgalactosaminide alpha-2,6-sialyltransferase 5)
- SULT1B1 (sulfotransferase family 1B member 1)
- SYCP2 (synaptonemal complex protein 2)
- SYNE3 (spectrin repeat containing nuclear envelope family member 3)
- THNSL1 (threonine synthase like 1)
- TMEM74B (transmembrane protein 74B)
- TNFRSF13B (TNF receptor superfamily member 13B)
- TRIM25 (tripartite motif containing 25)
- TRIM66 (tripartite motif containing 66)
- TRIM9 (tripartite motif containing 9)
- VPS53 (VPS53 subunit of GARP complex)
- ZNF141 (zinc finger protein 141)
- ZNF222 (zinc finger protein 222)
- ZNF573 (zinc finger protein 573)
- ZNF76 (zinc finger protein 76)
